BRD-K85200795
Homo sapiens, Harmonizome dataset LINCS L1000 CMAP Chemical Perturbation Consensus Signatures

Set type: small molecule perturbation
Association: gene-small molecule associations by differential expression of gene following small molecule perturbation
Measurement: gene expression by L1000 assay

Increased expression (184):
TRIM37, SH3YL1, DNA2, SMIM7, ARMC8, LANCL1, SYT1, PPFIA3, COX7A2L, CUL2, CBLB, MKKS, MCUB, PPIP5K2, BMP5, TBPL1, GATA6, CSF3, RAP1B, MRPS31, SNX4, GCA, SHISAL1, KCNMB2, HAND2,
RAD17, MTERF1, ACTL7A, GALNT3, SUPT4H1, GLRX2, STAG2, CMC2, TBK1, VPS26A, TSNAX, RIC8B, EIF4EBP2, CDC23, TAF1A, LAMP2, C5orf22, CDK1, INTS6, RLIG1, SETD3, PRSS8, ATP8A1, TENM3, IFT25,
PRKCB, EGR4, VCAM1, ORC5, PPP2R5C, PCDHA6, ATF2, NAALAD2, MICB, RNF5, G3BP1, SUCO, YTHDF3, PGK2, LIM2, GLRX5, BEST1, PARPBP, MTHFD2, C9orf78, ISCU, SOX3, GOLGA7, SPCS3, MICU2,
METTL4, NAV3, SEPTIN2, ACP3, PHTF2, PRKCZ, CKAP2, RNF11, MOAP1, INTS8, UBE2D1, FOLR3, GPN3, PENK, SUCLG1, ADAM2, SEPTIN6, SLC67A2, FCN1, EPS15, ACTL6A, KIN, CD46, IQCB1, TRAPPC4,
ACTR6, SLC25A4, GPM6B, ACSBG2, NGLY1, ELF2, GALC, SPAST, UROS, RASL11B, SPATA2, WDR47, MCF2, SNAP23, AAGAB, MAP3K7, ADD3, PPM1B, MMP17, ZNF184, EIF1AX, ISOC1, HOXD3, SCML2, IL33R,
PTGDS, PPEF1, PAPOLA, CDC40, PIK3C2A, DAAM1, PPP1CC, HEXB, SNTG2, ORC6, RNF34, OSBPL8, PANK4, TRPC4, RAB33B, CSGALNACT2, MINDY3, CHEK2, PHF20, BLZF1, C21orf91, PTN, ABHD10, ARHGAP28, NPPA,
DDIT3, ANGEL2, FAM131A, ZNF329, COG5, CRNKL1, TRAPPC3, BNIP3, HMCES, HSDL2, ERCC6L, EXO1, CTH, CDC25C, NHS, BRDT, UFSP2, NARS1, POLG2, RIOK2, THAP9-AS1, FBXO3, BCL10, UBE2N, MTRR,
CUL3, SIRT1, SNCA, STEEP1, NACA4P, ZRSR2, CNNM4, PDZD7, GNPTAB

Decreased expression (176):
IKBKB, MED12, LOX, STX4, HUWE1, HSPG2, WDR6, IKBKE, SCAF8, VPS13D, TRAF3, RREB1, LTBP2, GGA2, RIN3, BCKDK, HIPK2, FHIP2B, SNORA21, PGD, DLG5, ALDH1A1, RPL10, ARHGEF10L, NFKB1,
CYBC1, LAMA4, SCMH1, HMGA1, LRP5, DPP3, STEAP3, RBM15B, KATNIP, BLMH, TP53, IPO7, NPEPPS, RASGRP1, IQCK, SFXN1, TRAF1, SH3GL1, GOLGA2, DDX56, LY6G5C, ALPK3, HNRNPL, AP1B1, ZFY,
RGL2, TLR2, HLCS, SZT2, LRRC61, OR52A1, SRRM1, C3, COPZ2, POLR3E, ALDH18A1, C1RL, PTPRF, ABCC1, TMEM248, KAT2A, MEN1, PKM, ERO1A, TMED1, CES3, ACACA, PWP2, EGLN3, SCD5,
DHX38, NFIC, HSPB1, LAMB2, CDK3, EDN2, MPDU1, CBX5, ZC3H4, MID2, ILF3, SHFL, CTSB, HCFC1, GPRC5A, RPS11, ALDH1L1, FAT1, CIAO3, PRPF8, ANKFY1, NUBP1, TSC2, SLC6A6, CYFIP1,
ACOX2, USE1, SSRP1, TRRAP, CCDC170, MCF2L, CYREN, PPP1R13L, TERF2, MYBBP1A, MRPS34, IFT38, NCOR2, CWC25, ACKR4, CUL4A, GPHN, ADORA2B, APOL1, DNMT1, PSMC3, CA9, FAM174B, TMEM43, KRT18,
DRC4, TYK2, HAUS4, LTF, SLC16A1, INPPL1, ZDHHC4, PKD1P1, COL1A1, SLC20A2, SHC1, DUS1L, PSMB5, EIF4B, KHNYN, OR5I1, NIPAL2, CFAP298, ELAC1, FILIP1L, ABCC6, EIF6, PHKA1, AEBP1, TANC2,
MZF1, SLC2A1, PSMB4, TBC1D1, FBXO41, BCR, TMEM204, SH2D2A, FKBP4, MAP3K7CL, RUSF1, CFAP74, OPHN1, TCIRG1, METTL25B, MCM3AP, RBM5, TBCD, NIT1, JMJD7, PHC1, FASN, PRB4, SLC29A2, MYC,
PIP4K2B
